Organism: Homo sapiens
Source: Harmonizome dataset Tahoe Therapeutics Tahoe 100M Perturbation Atlas
Set type: drug perturbation
Association: gene-drug perturbation associations by differential expression of gene following drug perturbation
Measurement: gene expression by RNA-seq

Increased expression (100):
- RACK1 (receptor for activated C kinase 1)
- TMSB4X (thymosin beta 4 X-linked)
- EEF2 (eukaryotic translation elongation factor 2)
- GPRC5A (G protein-coupled receptor class C group 5 member A)
- ERRFI1 (ERBB receptor feedback inhibitor 1)
- ERO1A (endoplasmic reticulum oxidoreductase 1 alpha)
- FTH1 (ferritin heavy chain 1)
- DLG1 (discs large MAGUK scaffold protein 1)
- CENPF (centromere protein F)
- PABPC1 (poly(A) binding protein cytoplasmic 1)
- RPL35A (ribosomal protein L35a)
- NFAT5 (nuclear factor of activated T cells 5)
- TSC22D1 (TSC22 domain family member 1)
- HNRNPU (heterogeneous nuclear ribonucleoprotein U)
- HSP90AA1 (heat shock protein 90 alpha family class A member 1)
- YBX1 (Y-box binding protein 1)
- SLK (STE20 like kinase)
- KPNB1 (karyopherin subunit beta 1)
- WDR43 (WD repeat domain 43)
- PGK1 (phosphoglycerate kinase 1)
- RAI1 (retinoic acid induced 1)
- HSPD1 (heat shock protein family D (Hsp60) member 1)
- RPL3 (ribosomal protein L3)
- EIF4G1 (eukaryotic translation initiation factor 4 gamma 1)
- GNPDA1 (glucosamine-6-phosphate deaminase 1)
- TMEM123 (transmembrane protein 123)
- HLA-B (major histocompatibility complex, class I, B)
- RASSF8 (Ras association domain family member 8)
- SF3B1 (splicing factor 3b subunit 1)
- HNRNPA2B1 (heterogeneous nuclear ribonucleoprotein A2/B1)
- RPS6 (ribosomal protein S6)
- RPL23 (ribosomal protein L23)
- RPL12 (ribosomal protein L12)
- RPS2 (ribosomal protein S2)
- TPM4 (tropomyosin 4)
- YWHAE (tyrosine 3-monooxygenase/tryptophan 5-monooxygenase activation protein epsilon)
- SERPINE1 (serpin family E member 1)
- EIF2AK2 (eukaryotic translation initiation factor 2 alpha kinase 2)
- CBX3 (chromobox 3)
- ADAR (adenosine deaminase RNA specific)
- CCNL1 (cyclin L1)
- EEF1A1 (eukaryotic translation elongation factor 1 alpha 1)
- RPLP0 (ribosomal protein lateral stalk subunit P0)
- ADAM10 (ADAM metallopeptidase domain 10)
- TPI1 (triosephosphate isomerase 1)
- SLC38A2 (solute carrier family 38 member 2)
- UBE2E3 (ubiquitin conjugating enzyme E2 E3)
- CSDE1 (cold shock domain containing E1)
- SYNCRIP (synaptotagmin binding cytoplasmic RNA interacting protein)
- B2M (beta-2-microglobulin)
- RPL37 (ribosomal protein L37)
- IL1RAPL1 (interleukin 1 receptor accessory protein like 1)
- CD44 (CD44 molecule (IN blood group))
- STAT1 (signal transducer and activator of transcription 1)
- YWHAQ (tyrosine 3-monooxygenase/tryptophan 5-monooxygenase activation protein theta)
- BZW1 (basic leucine zipper and W2 domains 1)
- HSP90AB1 (heat shock protein 90 alpha family class B member 1)
- EGR1 (early growth response 1)
- ILF3 (interleukin enhancer binding factor 3)
- HSPA8 (heat shock protein family A (Hsp70) member 8)
- SERPINA3 (serpin family A member 3)
- RPL11 (ribosomal protein L11)
- RAD23B (RAD23 nucleotide excision repair protein B)
- MAP4 (microtubule associated protein 4)
- TMED2 (transmembrane p24 trafficking protein 2)
- AFF4 (ALF transcription elongation factor 4)
- DYNC1H1 (dynein cytoplasmic 1 heavy chain 1)
- PLK2 (polo like kinase 2)
- TANC2 (tetratricopeptide repeat, ankyrin repeat and coiled-coil containing 2)
- SBNO1 (strawberry notch homolog 1)
- PODXL (podocalyxin like)
- SZRD1 (SUZ RNA binding domain containing 1)
- UBAP2L (ubiquitin associated protein 2 like)
- FTL (ferritin light chain)
- NUP58 (nucleoporin 58)
- EZR (ezrin)
- EIF1 (eukaryotic translation initiation factor 1)
- MKI67 (marker of proliferation Ki-67)
- PRRC2C (proline rich coiled-coil 2C)
- TOMM20 (translocase of outer mitochondrial membrane 20)
- IFIT3 (interferon induced protein with tetratricopeptide repeats 3)
- RPS12 (ribosomal protein S12)
- PPP2R2A (protein phosphatase 2 regulatory subunit Balpha)
- RSL1D1 (ribosomal L1 domain containing 1)
- LRRFIP1 (LRR binding FLII interacting protein 1)
- HNRNPH1 (heterogeneous nuclear ribonucleoprotein H1)
- RUNX1 (RUNX family transcription factor 1)
- HMGA1 (high mobility group AT-hook 1)
- NR2F1 (nuclear receptor subfamily 2 group F member 1)
- ARF6 (ARF GTPase 6)
- TRA2B (transformer 2 beta homolog)
- LRRC49 (leucine rich repeat containing 49)
- KRT18 (keratin 18)
- FOSL1 (FOS like 1, AP-1 transcription factor subunit)
- SET (SET nuclear proto-oncogene)
- VCL (vinculin)
- PAICS (phosphoribosylaminoimidazole carboxylase and phosphoribosylaminoimidazolesuccinocarboxamide synthase)
- TNFRSF10B (TNF receptor superfamily member 10b)
- AHNAK2 (AHNAK nucleoprotein 2)
- YME1L1 (YME1 like 1 ATPase)

Decreased expression (100):
GAPDH, TM4SF1, UBC, MT2A, TMSB10, VIM, RPS27A, JUN, AHNAK, MT1X, GBE1, EMP1, PSD3, USP34, HSP90B1, KCNMA1, KDM4C, EIF4A1, PDIA4, DSCAM, ZSWIM6, ZEB1, PTMA, SDK1, P4HB,
FNIP1, AP2B1, HDAC9, ADARB1, MCTP1, ZNF638, CSMD3, S100A6, WSB1, PRELID2, DPYSL2, CMIP, FNDC3B, NFE2L2, INTS6, SFPQ, HSPA5, NPM1, SPTAN1, SDC4, SLCO1B3, POLA1, TTC3, PIAS2, ARL6IP1,
MYCBP2, USP12, ASAP1, HIVEP2, SLC25A36, OGA, ALG13, RAPGEF6, NPAS2, SPDYA, MCL1, ASAP2, VMP1, DNTTIP1, CRIM1, AGTPBP1, SLC4A7, BAZ1A, SMURF2, OGDH, COPA, EXOC4, RPS6KA3, P4HA1, CADM2,
CFLAR, TUT7, PUS7, PCBP2, KDM4B, AGAP1, SVIL, ZMYND8, APLP2, CTNNA1, MLPH, DST, CFDP1, RTN4, S100A10, ARB2A, FER, SUPT3H, UPP1, SDCCAG8, SETX, BIRC3, ZNF609, MYO9A, SKI

Gene set: Levobupivacaine (hydrochloride)_MIA PaCa-2
Levobupivacaine (hydrochloride) perturbation in MIA PaCa-2 cell line (Tahoe Therapeutics)
